Organism: Homo sapiens
Source: Harmonizome dataset Tahoe Therapeutics Tahoe 100M Perturbation Atlas
Set type: drug perturbation
Association: gene-drug perturbation associations by differential expression of gene following drug perturbation
Measurement: gene expression by RNA-seq

Increased expression (100):
- EFNA5 (ephrin A5)
- ASPH (aspartate beta-hydroxylase)
- NAMPT (nicotinamide phosphoribosyltransferase)
- TRIO (trio Rho guanine nucleotide exchange factor)
- HSPA5 (heat shock protein family A (Hsp70) member 5)
- GBE1 (1,4-alpha-glucan branching enzyme 1)
- LIMCH1 (LIM and calponin homology domains 1)
- CDH11 (cadherin 11)
- TXNRD1 (thioredoxin reductase 1)
- MYOF (myoferlin)
- HSP90AB1 (heat shock protein 90 alpha family class B member 1)
- EPB41L3 (erythrocyte membrane protein band 4.1 like 3)
- PSD3 (pleckstrin and Sec7 domain containing 3)
- GDA (guanine deaminase)
- PDE10A (phosphodiesterase 10A)
- FNDC3B (fibronectin type III domain containing 3B)
- RTN4 (reticulon 4)
- NEK7 (NIMA related kinase 7)
- MDM2 (MDM2 proto-oncogene)
- HNRNPA2B1 (heterogeneous nuclear ribonucleoprotein A2/B1)
- CXCL8 (C-X-C motif chemokine ligand 8)
- EEF1A1 (eukaryotic translation elongation factor 1 alpha 1)
- OGA (O-GlcNAcase)
- NRCAM (neuronal cell adhesion molecule)
- NPM1 (nucleophosmin 1)
- RASSF8 (Ras association domain family member 8)
- GRAMD1B (GRAM domain containing 1B)
- COL5A2 (collagen type V alpha 2 chain)
- MCL1 (MCL1 apoptosis regulator, BCL2 family member)
- SPTBN1 (spectrin beta, non-erythrocytic 1)
- MGAT5 (alpha-1,6-mannosylglycoprotein 6-beta-N-acetylglucosaminyltransferase)
- SAMD4A (sterile alpha motif domain containing 4A)
- TM4SF1 (transmembrane 4 L six family member 1)
- PGK1 (phosphoglycerate kinase 1)
- DCBLD2 (discoidin, CUB and LCCL domain containing 2)
- UBC (ubiquitin C)
- LDHA (lactate dehydrogenase A)
- CANX (calnexin)
- DYNC1H1 (dynein cytoplasmic 1 heavy chain 1)
- HNRNPU (heterogeneous nuclear ribonucleoprotein U)
- CRIM1 (cysteine rich transmembrane BMP regulator 1)
- ESYT2 (extended synaptotagmin 2)
- ENO1 (enolase 1)
- COL4A6 (collagen type IV alpha 6 chain)
- RBM39 (RNA binding motif protein 39)
- FLNB (filamin B)
- GPRC5A (G protein-coupled receptor class C group 5 member A)
- HSPD1 (heat shock protein family D (Hsp60) member 1)
- DST (dystonin)
- PJA2 (praja ring finger ubiquitin ligase 2)
- PRRC2C (proline rich coiled-coil 2C)
- MFF (mitochondrial fission factor)
- TNPO1 (transportin 1)
- AGFG1 (ArfGAP with FG repeats 1)
- ELL2 (elongation factor for RNA polymerase II 2)
- ANXA1 (annexin A1)
- CARD16 (caspase recruitment domain family member 16)
- PPFIBP1 (PPFIB scaffold protein 1)
- RPL3 (ribosomal protein L3)
- NBAS (NBAS subunit of NRZ tethering complex)
- MSN (moesin)
- BIRC6 (baculoviral IAP repeat containing 6)
- SERPINB2 (serpin family B member 2)
- ZNF292 (zinc finger protein 292)
- CTSC (cathepsin C)
- FAM13A (family with sequence similarity 13 member A)
- SLC2A3 (solute carrier family 2 member 3)
- TBC1D8 (TBC1 domain family member 8)
- TGFBR1 (transforming growth factor beta receptor 1)
- PTGR1 (prostaglandin reductase 1)
- DNAJC5 (DnaJ heat shock protein family (Hsp40) member C5)
- CD109 (CD109 molecule)
- USP9X (ubiquitin specific peptidase 9 X-linked)
- YWHAE (tyrosine 3-monooxygenase/tryptophan 5-monooxygenase activation protein epsilon)
- KMT2C (lysine methyltransferase 2C)
- LAMC1 (laminin subunit gamma 1)
- HSP90B1 (heat shock protein 90 beta family member 1)
- RAI1 (retinoic acid induced 1)
- BRWD3 (bromodomain and WD repeat domain containing 3)
- ANKRD28 (ankyrin repeat domain 28)
- PTK2 (protein tyrosine kinase 2)
- CENPF (centromere protein F)
- CSNK1A1 (casein kinase 1 alpha 1)
- ANKRD11 (ankyrin repeat domain 11)
- TPM3 (tropomyosin 3)
- AVL9 (AVL9 cell migration associated)
- USP34 (ubiquitin specific peptidase 34)
- ATP13A3 (ATPase 13A3)
- EZR (ezrin)
- PTPN12 (protein tyrosine phosphatase non-receptor type 12)
- ITGB1 (integrin subunit beta 1)
- PDIA6 (protein disulfide isomerase family A member 6)
- ADAMTS6 (ADAM metallopeptidase with thrombospondin type 1 motif 6)
- RPL4 (ribosomal protein L4)
- ENAH (ENAH actin regulator)
- MKI67 (marker of proliferation Ki-67)
- ERRFI1 (ERBB receptor feedback inhibitor 1)
- ZFC3H1 (zinc finger C3H1-type containing)
- HSPA8 (heat shock protein family A (Hsp70) member 8)
- DOCK4 (dedicator of cytokinesis 4)

Decreased expression (100):
- CD55 (CD55 molecule (Cromer blood group))
- GAPDH (glyceraldehyde-3-phosphate dehydrogenase)
- PDE3A (phosphodiesterase 3A)
- VIM (vimentin)
- DPP10 (dipeptidyl peptidase like 10)
- PITPNC1 (phosphatidylinositol transfer protein cytoplasmic 1)
- TPT1 (tumor protein, translationally-controlled 1)
- TMSB10 (thymosin beta 10)
- RPL35A (ribosomal protein L35a)
- RPLP1 (ribosomal protein lateral stalk subunit P1)
- FN1 (fibronectin 1)
- RPS6 (ribosomal protein S6)
- PDLIM5 (PDZ and LIM domain 5)
- SOX4 (SRY-box transcription factor 4)
- RPS19 (ribosomal protein S19)
- P3H2 (prolyl 3-hydroxylase 2)
- WARS1 (tryptophanyl-tRNA synthetase 1)
- FTL (ferritin light chain)
- PLCB1 (phospholipase C beta 1)
- HLA-B (major histocompatibility complex, class I, B)
- ZC3HAV1 (zinc finger CCCH-type containing, antiviral 1)
- CYP1B1 (cytochrome P450 family 1 subfamily B member 1)
- EGR1 (early growth response 1)
- RPL31 (ribosomal protein L31)
- ATP1B3 (ATPase Na+/K+ transporting subunit beta 3)
- SMAD2 (SMAD family member 2)
- RPL37A (ribosomal protein L37a)
- RPS8 (ribosomal protein S8)
- RPL34 (ribosomal protein L34)
- NR4A2 (nuclear receptor subfamily 4 group A member 2)
- RAB31 (RAB31, member RAS oncogene family)
- RPS21 (ribosomal protein S21)
- PCDH15 (protocadherin related 15)
- RPS28 (ribosomal protein S28)
- LSAMP (limbic system associated membrane protein)
- RPL36A (ribosomal protein L36a)
- RPS25 (ribosomal protein S25)
- ASTN2 (astrotactin 2)
- PLEKHA5 (pleckstrin homology domain containing A5)
- NTN4 (netrin 4)
- ARIH1 (ariadne RBR E3 ubiquitin protein ligase 1)
- RPL36 (ribosomal protein L36)
- RPLP0 (ribosomal protein lateral stalk subunit P0)
- RPS23 (ribosomal protein S23)
- RPL12 (ribosomal protein L12)
- MAP7 (microtubule associated protein 7)
- FNDC3A (fibronectin type III domain containing 3A)
- RPS12 (ribosomal protein S12)
- DHRSX (dehydrogenase/reductase X-linked)
- LOC102724023 (glutamine amidotransferase class 1 domain containing 3B)
- ADGRD1 (adhesion G protein-coupled receptor D1)
- PRSS23 (serine protease 23)
- RPS14 (ribosomal protein S14)
- LMNA (lamin A/C)
- CDH13 (cadherin 13)
- XYLT1 (xylosyltransferase 1)
- CADM2 (cell adhesion molecule 2)
- GNAS (GNAS complex locus)
- RPS24 (ribosomal protein S24)
- ESM1 (endothelial cell specific molecule 1)
- PTMA (prothymosin alpha)
- PCDH9 (protocadherin 9)
- RPL11 (ribosomal protein L11)
- S100A6 (S100 calcium binding protein A6)
- SOX6 (SRY-box transcription factor 6)
- PRKN (parkin RBR E3 ubiquitin protein ligase)
- OASL (2'-5'-oligoadenylate synthetase like)
- GNB1 (G protein subunit beta 1)
- RPL7A (ribosomal protein L7a)
- RPLP2 (ribosomal protein lateral stalk subunit P2)
- RPS16 (ribosomal protein S16)
- PRICKLE1 (prickle planar cell polarity protein 1)
- IFIH1 (interferon induced with helicase C domain 1)
- NR4A3 (nuclear receptor subfamily 4 group A member 3)
- AEBP2 (AE binding protein 2)
- CUX1 (cut like homeobox 1)
- FOXK1 (forkhead box K1)
- TBCA (tubulin folding cofactor A)
- EPHA4 (EPH receptor A4)
- FSTL4 (follistatin like 4)
- PGM2L1 (phosphoglucomutase 2 like 1)
- HLA-A (major histocompatibility complex, class I, A)
- BMP6 (bone morphogenetic protein 6)
- FTH1 (ferritin heavy chain 1)
- RPS10 (ribosomal protein S10)
- AADAC (arylacetamide deacetylase)
- ADARB2 (adenosine deaminase RNA specific B2 (inactive))
- RBFOX1 (RNA binding fox-1 homolog 1)
- TIMP1 (TIMP metallopeptidase inhibitor 1)
- RPL28 (ribosomal protein L28)
- SMOC1 (SPARC related modular calcium binding 1)
- CHL1 (cell adhesion molecule L1 like)
- OGDH (oxoglutarate dehydrogenase)
- RPL19 (ribosomal protein L19)
- C9orf153 (chromosome 9 open reading frame 153)
- ISG15 (ISG15 ubiquitin like modifier)
- STEAP1B (STEAP family member 1B)
- RPL39 (ribosomal protein L39)
- VCL (vinculin)
- PDE4D (phosphodiesterase 4D)

Set: Fenofibrate_NCI-H460
Fenofibrate perturbation in NCI-H460 cell line (Tahoe Therapeutics)
